Perturbed factor: Brca1 (DataSet_11_201)
Species: Mus musculus
Database: KnockTF
Method: differential expression after knockdown or knockout of a transcription factor or cofactor; direction is not given

Most changed genes, in the source's order (500):
Ugt8a, Plp1, Mal, Tbx18, Mag, Fa2h, Mbp, Tgfbi, Gpr17, Adamts4, Neurod1, Bcas1, Cldn11, Slc6a13, Lama1, Cnp, Itih5, Gsn, St18, Cxcl12, Dcxr, Lum, Col3a1, Prdm8, Ephx1,
Insm1, Pcolce, Cpox, Adamts12, Olig2, Col4a5, Col6a3, Sox8, Sirt2, Cnksr3, Sox10, Inppl1, Gltp, Erdr1x, S100a13, Col4a1, Scrt2, Col4a2, Dcn, Bhlhe22, En2, Lama2, Fbn2, Gabrd, Secisbp2l,
Rsad1, Tns3, Chn2, Spryd3, Cox6b2, Itga8, Slc44a1, Islr, Emp1, Bgn, Gamt, Hsd11b1, Galc, Shisa3, Wfdc1, Ppp1r17, Smim1, Col15a1, Prdm1, Map2, Fbln2, Net1, Stard8, Cdkn1b, Cnpy1,
Klf13, Amer2, Foxc1, Nfix, Plekhh1, Col18a1, Kdm6b, Pdgfrb, Pcdhb15, Pla2g3, Ccnjl, Reep3, Tspan2, Pttg1, Gal3st1, Dgkk, Agbl3, Rassf1, Gprc5b, Tmbim1, Ogn, Nfasc, Col6a2, Foxn2, Serpinf1,
Col6a1, Abca8a, Ecel1, Fank1, Bmp7, Col9a2, Lsm11, Lgals1, Barhl1, Plvap, Fuom, Sncg, Alkbh8, Tob2, Bmp6, Dlx5, Enpp1, Ccm2l, Lrrc1, Rlbp1, Nfib, Svil, Cmbl, Rcor2, Tm4sf5,
Ubn1, Arap3, Lamp5, Gdap10, Lamb1, Mex3b, Igfbp4, Zbtb18, Commd5, Tdrkh, Nkx2-2, Rffl, Col1a2, Zfpm2, Zfp759, Rspo3, Ranbp3l, Slc25a34, Bend5, Sema5a, Ell2, Scarf2, Ano4, Rasgef1b, Ifitm1,
Fgd2, Mfap2, Gm20324, Taok2, Glcci1, Pou4f2, Fzd6, Nr6a1, Trim59, Slain1, 2610035D17Rik, Serpinh1, Ston2, Ptpn2, Dusp6, Pip5k1a, Gjb2, Peli2, Rarres2, C2cd2l, Slc22a15, AA388235, C1qtnf2, Atl3, Dcx,
St6galnac3, Sir2l1, Nodal, Egf, S100a6, Bace2, BC064078, Elovl1, Serpinb1b, Avp, Tmtc2, Pdpr, Col5a2, Ezh2, Pappa2, Tgm2, Zeb2, Tnfrsf19, Foxf1, Pax6, Etv4, Gpr37, Mmp2, Psg28, Rab33a,
Lck, Ypel2, Plekhf1, Foxf2, Trappc12, Gpd1, Cadps2, Sh2b2, Eif2a, Parp12, Apbb1, Pcbd1, Igf2, Gramd2b, Slc17a7, Mrap2, Slc2a12, Kctd14, Olfml3, S1pr3, Map3k1, Fdxr, Sbsn, Itpr2, Htr7,
Gdf10, Gss, Lhx8, Trip6, Slc6a20a, Zkscan8, C1qa, Mir9-2hg, Twist2, Draxin, Rbp4, 4930413G21Rik, Ddr2, Kcnk10, Purb, Nxt2, Vash2, Lcp1, Ly6a, Pced1b, Slc26a7, Tmcc3, Acta1, Cyba, Fgd1,
Nckap5, S100a1, A2m, Liat1, Prcp, Fcgrt, Dnajc28, Pnoc, Tgfa, Mrc2, Zfp420, Ghitm, Sowaha, Sox11, Acbd4, Tyrobp, Fstl1, Tgfbr2, Swsap1, Nuak2, Nfia, Tmem26, Slc27a3, Fcrl2, Usp36,
Josd2, Elf3, Fos, Cntn2, Mr1, Thap2, Xpnpep3, Vtn, Tac2, Zbtb1, Mxra8, Kcna1, Aldh1a2, Enpp2, Rab3b, Padi2, Sema3d, Rab42, Astn2, Txnip, Crhbp, Clic6, Serinc5, Nfam1, Pros1,
Otud7b, Phf1, Klhl7, Phlda3, Mt2, Peli1, Lamc1, Crim1, Mfsd2a, Afap1l2, Chd7, Pygm, Mfge8, Slc31a2, Wnt7a, Dll1, Smad7, Cep55, Kbtbd8, Socs4, Grm1, Rdh10, Fam81a, Fntb, Ikzf5,
Nlgn1, Tmc7, Bcar3, Bicc1, Cdkn1a, Meis1, Socs6, Unc5c, Cmtm5, Agfg2, Fam72a, Acaa2, Cobl, Traf6, C1qb, Cd68, Kcnh3, Dscaml1, Cpxm2, Neurod2, Mex3a, Cdhr1, Ppp2r3a, Prelp, Egr1,
Kcnc3, Jam3, Cpeb3, Dio2, Ldlrap1, Arhgef10, BC035044, Ttll9, Mmaa, Zbtb44, Mme, Sgk1, Mdh1b, Kdm6a, C1qc, Chst7, Synpr, Rab9b, Syne2, Coro1b, Tshz1, Eapp, Insig1, Cep112, Lpar1,
Cebpg, Alox5ap, Klhl28, Tcf4, Laptm5, Frem2, Ndufa12, Prima1, Srpx, Strip2, Arhgap36, Isy1, Id3, Lpl, Rbpms, Ctsz, Ca7, Smagp, Trim66, Vldlr, Id1, Cebpb, Col9a3, AA414768, Phldb1,
Vamp1, Ifitm2, Apod, Ptprn2, Ahnak, Zbtb20, Cd9, Spty2d1, Lhfpl3, Pxmp2, Fam246a, Ctsh, 4921524J17Rik, Maz, Zfp26, Kcnj6, Col1a1, Ppp1r3e, Mis18bp1, Dcaf4, Gfap, Loricrin, Pik3cd, Shisa6, Pygl,
Srrm2, Aasdh, Foxa1, Fmod, Nsmaf, Zbtb16, Zfp462, Ap1g2, Piga, Sncaip, Abca9, Adamts10, Zcchc24, Zic5, Strn, Trmt10c, Gria1, Cmtm3, Fam221a, Tle4, G2e3, Klhl1, Taldo1, Ggta1, Ddn,
Tubb4a, Gpsm2, Cartpt, Crip1, Slc25a37, Nvl, Arhgap29, Lcor, Agbl5, Cgnl1, Kcp, Ccsap, Dnajb14, Aspm, Sptssb, Shank1, Maml1, Cers2, Zfp84, Irx2, Glce, Lhpp, Pald1, Ino80c, Bcam,
Lgals4, Hecw2, Pmp22, Col26a1, Cdc40, Tmem196, Mycn, Gpsm3, Ier3, Zfp58, Magel2, Vstm2b, Dhx38, Thoc2, Plekhb1, Midn, Flrt2, Zfp451, Glra3, Kcnma1, Zfp59, Thrsp, Dalrd3, Ifitm3, Rnf149
